Gene list: AB-70-GR31_0.01uM
Species: Homo sapiens
Database: Harmonizome dataset NIBR DRUG-seq U2OS MoA Box Gene Expression Profiles
Description: Dose=0.01uM, Alitretinoin, ABCA1 Expression Enhancers;Retinoid RAR Agonists;Retinoid RXR Agonists targeting ABCA1, RARA, RXRA (Novartis, 449171)
Link: https://pubchem.ncbi.nlm.nih.gov/compound/449171
Set type: drug perturbation
Association: gene-drug perturbation associations by differential expression of gene following drug perturbation
Measurement: gene expression by RNA-seq

Increased expression (235):
SERP1, PPDPF, KRT17, LGALS1, HSPB1, RPL18, TIMP1, RPS5, SNRPB, TPM2, GAPDH, TUFM, RPL28, RPL37A, HMGA1, LOC112694756, ROMO1, RPL8, CCT7, UBB, BOP1, NDUFB10, MICOS13, KRT8, ELOB,
NDUFB7, C12orf57, COX6B1, BLVRB, SCAND1, SSNA1, RPS15, COX8A, MZT2B, RPL18A, EIF6, PHPT1, GADD45GIP1, NDUFA9, C19orf33, TBCB, ABHD14B, MRPL41, ATP5ME, MRPL14, LMNA, DPM3, TIMM13, AP2S1, ASL,
NDUFA11, EIF5AL1, CST3, RRP7A, COX5B, TUBB4B, S100A6, TGM2, SEC61A1, CCNI, APRT, ISG15, MRPL13, PYCR1, INTS11, CUEDC2, LSM7, LSR, EIF3G, CISD3, NTHL1, DDTL, ZNRD2, EDF1, YDJC,
S100A9, SPRR2D, PRRX2, FAAP20, MYL6, ATP5F1D, S100A2, NDUFS7, FAM151B, RPL36, PCOLCE, UQCC3, PAFAH1B3, SSR4, GUK1, RPL38, ATOX1, PFN1, SRMS, SNRPD2, GPS1, DOCK2, EHBP1L1, RPS9, MVP,
RUVBL2, ACOD1, RPLP2, NAA10, GPC1, RPS19, AURKAIP1, DDAH2, GAMT, TMEM205, NUDT1, SLC3A2, HSD17B10, EXOSC4, NAT14, NDUFA13, UBXN1, BCAR1, BCL7C, PSMC3, NDUFAF3, MZT2A, FAU, ADRM1, ATP5MC1,
GPS2, EIF3C, VPS28, CDC20, MAP2K2, ERCC2, TSPO, CCND3, PSMD8, BOK, DDX56, TIMM17B, PTGES2, SDSL, MAPKAPK2, COPE, ASPSCR1, LRP3, VPS51, MFSD2B, TOMM40, CHPF, CIB1, TUBA3C, JTB,
RPS3, DNLZ, AIFM2, GSDMD, LY6E, PGP, NHP2, SGCD, FUOM, DNPH1, ARL2, EEF1A2, TMEM9, C1QL1, DCXR, UQCC2, CDH22, MDK, SLC52A2, PDLIM4, POLD2, PRPF19, MRPL40, THOC6, PNKP,
PRPF8, NSDHL, CD320, UBE2C, CSNK1E, MFSD12, GPX1, RPUSD3, P3H1, MAP7D1, THAP7, TAGLN, TRPM2, PSMB3, POLR2L, MPG, LAMTOR1, NDUFA3, GPAA1, SELENOM, STARD10, ACAP1, NDUFB9, CYBC1, PLEC,
ECI1, FARSA, OPA3, RIMS4, BCL2L12, NUDT14, MRPL36, TUBB2A, RBM42, TMEM109, FASTKD4, FUS, DPP7, UBC, MSRB1, SCYL1, POLR2I, UNC13D, ARPC4-TTLL3, FKBP2, BCL2L1, KEAP1, RILPL1, CLUH, CDC37,
FADS2, TMEM258, AGPAT2, MICALL1, NT5C, NOP53, PIH1D1, GALK1, PELP1, FIS1

Decreased expression (370):
ATG5 TPT1 DNM1L EIF4G2 EID1 TYMS BBS4 PPP1CC UBE2E3 YWHAH SLC25A13 ZCCHC17 PPP2R5C GXYLT1 SRSF3 NDUFB3 ST13 DHRS2 IVNS1ABP CFL2 MRFAP1 CLNS1A NSD3 HERPUD1 RAN
UBXN2B SMIM19 NR3C1 NKAPD1 PRPF4 KIF4A FSTL1 RPS20 RPL12 DDX46 HMGB2 MTHFD2 FBXO7 OGFRL1 ATP13A3 TAF9 RND3 AKIRIN1 CLPTM1L MSMO1 ANKRD40 RPS6 ADAM9 C4orf46 SGCB
CALM1 MAPK1IP1L TMED10 PCBP1 MORF4L1 ARMC8 SRFBP1 TIAL1 NUDCD2 MAD2L1 PGK1 ERCC6L GLO1 LTAP1 PRDX3 VTA1 MAGEA1 RCAN2 PITPNB TUBB6 SLC38A2 CNBP MMADHC NUDT15 CAV1
HNRNPA2B1 LRRC37B TIMM17A MOB4 EHBP1 OSTC PTGES3 PSMA1 BOD1 CEP78 YBX2 STK17A PRKX TMED2 CYFIP1 CFAP58 ZXDB CTNNA1 KTN1 SMG1 CDK19 CDK2AP1 ADNP2 ZNHIT3 SRSF9
TXNRD1 BNIP2 TMEM87A NME7 NUP153 ARHGEF11 NCK2 CENPW NSA2 SUN3 TCTN3 ASAP1 GDAP2 ALDH9A1 NFKBIA DDX17 ETAA1 MAGEA12 MRE11 ERH SPPL2B TMEM41B EML4 GTF3C6 ABHD5
MDM2 HDHD2 NR2F2 UBA2 PDLIM1 BCL7B TTF2 COA4 SERPINE2 NDFIP2 TMEM123 ATP1A4 MTHFD1L FUT8 RPL9 TAF7 WTAP PPA1 GRPEL2 HNRNPR RPS3A ADI1 RXYLT1 RAB3B DEK
COPS2 RPS23 SLC25A21 ZFP62 MRPS27 RPS27A SMC4 MCM8 SRSF2 CSNK1G1 ZMYM4 TRA2B POLR3E PNMA2 IFNAR2 ZPR1 TPD52 PNMA1 ZNF655 KDELR2 COQ10A STMN1 NLK DNAJC3 PPP4R3B
FBH1 TPM1 VMP1 DHX36 PMAIP1 BEST1 GFM2 SCD PGRMC1 PKP2 ZBTB14 SOCS6 SFT2D2 SARAF RPL7 CSDE1 CDC42 CAPN2 ALDH3A2 B2M RAB1A PPCS NPC2 GPN1 CDCA8
COQ10B CLTC ASDURF ACTG1 ZHX1 CDK13 ACKR3 ZFP36L1 CCZ1B CKAP2L C12orf75 ZBTB5 MIURF CD2AP EIF2S2 THAP12 KDM2B UHRF1 CHRAC1 PIP5K1A RHOA MLLT10 TARDBP SLC12A2 ELAVL1
GLS2 PSMD9 POLE3 SFPQ STAU1 MYCBP2 ACAA2 RMP64 GPNMB COX7A2L CIAPIN1 GMEB1 RNF167 LGMN ZDHHC4 WASHC5 C18orf32 SLC25A5 CIAO2A PCLO UIMC1 SSBP2 ATPAF1 UTRN TMEM243
TMCC2 MED7 ZCRB1 CPOX ZWINT YIPF6 YWHAQ SON SERBP1 ANXA5 SELENOT BUB1B NBEAL1 ATXN10 EPB41L3 RSRC1 SND1 BTN2A1 GNAI3 IPO9 STX16 GTPBP8 BZW2 MAT2A SLC39A10
GADD45A LRP6 RNF7 KANK1 ISCA2 MYO5B MATR3 DHX40 IPO7 FAM114A1 UBP1 ERCC6L2 VDAC1 TXNDC5 NEK2 CBFB ARGLU1 CNN3 HDAC1 YY1 EEF1A1 UNC50 SNX18 DHX8 TEX2
RRM2 MSH5 BTG3 EPC1 PLEKHA8 PBX3 RBM3 FAM171A1 TMEM68 IPO5 HBP1 PSMA3 EIF5 RAB5IF ALOX5 TCF12 EIF2AK1 MBD5 DYNLT1 DPY30 ATP6V1E1 HNRNPH1 SEC11C RRAS2 HDAC2
YBX3 MAP1B ACTL6A EI24 ENOPH1 BRK1 EIF1 ARF4 DNAH10 ASF1A SEPTIN2 PRAG1 DHX29 PREPL ACTR3 CDKN2C BBX AJUBA ATP5PD EDA2R RFLNB PHLPP2 DHX9 PINK1 SLC35A5
SLC30A9 HADH FDFT1 RNF11 RECQL RSBN1L UACA PPP2CB CUL4B ALG14 TMX3 PIP4K2B VPS13B ZNF664 VDAC2 HAT1 CCDC77 RGPD8 PJA1 LIMD1
